Organism: Homo sapiens
Source: Enrichr library LINCS L1000 Chem Pert Consensus Sigs
Set type: genes differentially expressed after treatment with a drug or compound
Resource: https://maayanlab.cloud/sigcom-lincs/#/Download

Up-regulated or higher (246):
ACAA2, ACSL1, ACTA2, ACTG2, ADAT1, ADGRL2, ADNP2, ALDOB, AMIGO2, ANXA1, ARHGAP6, ASB8, ASPM, ATXN1, AZGP1, BCHE, BEX1, BID, CA2, CALB1, CANT1, CASP3, CCL2, CCL4, CCL5,
CCNB2, CCND2, CCNE2, CD44, CDC20, CDH1, CEBPA, CEMIP2, CENPU, CES2, CHEK1, CHIC2, CITED2, CLEC11A, COBLL1, COL4A5, COL5A2, COL9A2, COTL1, CPM, CRYAB, CRYBG1, CRYL1, CSNK2B, CSRP1,
CST3, CTH, CTSV, CTSW, CTSZ, CXCL11, CYP3A5, DDX21, DDX3Y, DHTKD1, DIRAS3, DMTF1, DMXL1, DNM1L, DSC1, DSG1, DTL, DUSP2, E2F3, EDN1, EIF1AY, ELANE, ELF5, ENC1, EOGT,
EPHA3, F2RL1, FAM111A, FGFR3, FILIP1L, FLG, FOSL2, FXYD2, FZD5, GABARAPL1, GBE1, GHR, GMPR, GOLM1, GRB14, HDAC9, HEBP2, HGD, HLA-DQA1, HOPX, HS3ST3A1, ID4, IL18, IL1R1, IL2RG,
IL32, INAVA, INSIG2, IPO13, ITK, JAK2, JUP, KANK1, KDM5D, KIF14, KLK1, KLK2, KLK3, KRT15, KRT23, KRT81, LANCL2, LAP3, LGALS2, LGR4, LRRN3, MACF1, MAP3K8, MAPK1IP1L, MATK,
MEIS2, MGP, MICU2, MMP1, MMP10, MMP2, MPO, MTCL1, MYBL1, MYRF, NAA40, NAP1L2, NAV2, NCALD, NCAPD2, NCAPD3, NDRG1, NDUFS8, NEDD9, NFKB2, NKG7, NME4, NPEPL1, NTS, NUAK1,
NUP107, NUP58, OSBPL1A, P3H2, PAH, PAK1, PAX6, PBLD, PCK1, PCLAF, PCNA, PCOLCE2, PDE4D, PDGFC, PDGFRA, PDIA5, PDZK1, PHACTR2, PHLPP1, PLAAT3, PLEKHB1, PLOD2, POSTN, PPL, PPM1H,
PRAME, PRP4K, PTGER4, PTPN4, QPCT, RAB27A, RAI14, RASGRP1, RBP4, RGS16, RHOBTB1, RIPK2, RNF167, RNF19B, RORA, RPS4Y1, RRM2, SALL1, SAMD4A, SCGB1D2, SCGB2A1, SERPINE2, SFRP1, SLC25A4, SLC39A14,
SLC4A4, SLC7A1, SMAD7, SMARCD3, SMS, SNAI2, SNX10, SNX7, SORL1, SOSTDC1, SRGN, SSBP2, SST, STK38L, STUB1, STXBP3, SULT1C2, SUV39H1, SYNGR3, TACC1, TAX1BP1, TBK1, TCEAL2, TENM3, TESK1,
TGFBR3, TIGAR, TIMP2, TLE4, TMX4, TNF, TNFAIP8, TNFRSF11B, TOP2A, TOX3, TYMS, UBE2C, UGP2, USP9Y, VPS54, WTAP, YEATS4, ZCCHC2, ZIC1, ZMYM2, ZNF217

Down-regulated or lower (243):
PDGFRL, ADIRF, ELF3, TIMP3, FCRL2, ISL1, TSC22D1, RGS5, LXN, FSD1, PRKCD, MXI1, STK32B, CEACAM6, SLC26A2, DALRD3, ISOC1, CLIC4, AQP3, TRAPPC6A, SLC5A6, TUBB6, STRA6, KLF6, CIT,
EIF5A, FAR2, SLC17A5, ITGA6, SELENOW, SPTBN1, MYB, SERPINB3, SMARCD2, TXN, GATA3, HPX, CEACAM5, UCP2, RPS6KA1, PGD, CEACAM7, PAK6, SEMA5A, ADRA2A, PIK3C2B, GEM, ANKRD28, RIPOR1, TCF4,
PTPN13, E2F5, EIF2S3, SLIT3, GUCY1A1, ARHGEF10, SLC26A3, S100A8, BBOF1, ETS2, RASA1, KDELR1, ARPP19, SMC1A, EEF1D, HMGCS1, ZNF264, COL5A1, ZDHHC6, CDH6, MAB21L2, CCDC170, TCTN2, BASP1, GLUL,
ATN1, ST6GALNAC4, KLF2, UBE2S, XBP1, CCND1, SFRP4, PIP, HLA-B, SCD, S100A9, MEIS1, CLIC5, SPTAN1, ZC4H2, CXCL13, UQCRB, TAGLN2, SCGB1A1, RFC5, TBX2, CYBA, SLC15A2, RUNX1, POU2AF1,
EMP3, RUFY3, CD163, RHOH, SLC35H1, PNMA1, TPD52, OLFM1, WFDC2, TSEN2, MCL1, ALDH1A2, SERHL2, GNAQ, ENTPD3, HACD1, CHRDL1, CYB5R2, FN1, CLEC3B, TCL1A, ARHGEF4, ITGAE, CD79B, PCDH17,
SLC6A6, RPL35, NR2F2, AKAP12, ASPN, GRK5, HEATR1, ERGIC3, FOXO1, CYP1B1, ALCAM, SPRR3, FUT2, GPRC5A, MMP19, KMO, VAT1, RIPK4, SORBS3, DHCR24, HMGB3, CLMN, GAL, CRK, MRPS16,
CCDC6, ALOX5, SLPI, HSPD1, DCHS1, ADORA2B, MZB1, P2RX5, OLFML2A, ISLR, KLHDC2, LPAR1, TOMM34, BIK, CLDN7, CA12, OAT, SH3TC1, APOLD1, TMPRSS11D, LZTFL1, ADD3, ELK3, TSPAN13, INSR,
RGCC, RARRES1, HMOX1, AKT3, PALLD, SERPINB4, BPIFA1, KRT19, CD248, SRD5A1, COPS7A, ZBTB18, CYP4B1, PLTP, THY1, LRRC23, BIN1, ACP6, LY96, SAT1, VSIG4, SV2C, RUBCNL, ST6GAL1, ITPR1,
ASAP2, OLFML2B, EPB41L1, MAP7, TBC1D9, KAZN, CHST15, KCNS3, PDGFRB, CNN3, SLC1A1, SCNN1A, BAG1, EHD2, ADH7, FUCA1, TGFB1I1, RNASE1, TSPAN3, JCHAIN, PLXDC1, FASN, GNAS, TRIM16, CILP,
BANK1, WWC1, ABHD3, ALDH3B2, CRELD2, SYT1, RPS6KA5, WDTC1, RUVBL1, GAS1, SCAND1, IGF1, ARMCX3, SCARB2, IL6ST, IGFBP4, ESR1, TCFL5

Gene list: SKF-83822
